Gene list: Acetazolamide_SW 900
Species: Homo sapiens
Database: Harmonizome dataset Tahoe Therapeutics Tahoe 100M Perturbation Atlas
Description: Acetazolamide perturbation in SW 900 cell line (Tahoe Therapeutics)
Set type: drug perturbation
Association: gene-drug perturbation associations by differential expression of gene following drug perturbation
Measurement: gene expression by RNA-seq

Increased expression (100):
HSP90AB1, PTGS2, OGA, HIF1A, NPM1, CYP1B1, SEC23A, GOLGA4, SUCO, KMT2C, TPR, WAC, BZW1, BIRC6, FTH1, RNF145, VMP1, TTC3, COPA, COG5, PSME4, UBR5, LUC7L3, WDR26, TM9SF3,
PRRC2C, EIF3A, RANBP2, ZC3H11A, RAB18, CUL3, ETNK1, RAB1A, PPP3R1, SEC31A, MARCHF6, TAF1D, RAB8B, DHX15, HNRNPH1, B4GALT5, NUP58, AKAP9, RPL26, PJA2, CDC73, HNRNPR, WDR45B, YWHAE, AFDN,
PNISR, TENT2, INSIG2, POLR2B, SEPTIN7, ZFC3H1, NPEPPS, ACBD3, SPRED2, RBPJ, BASP1, CTNND1, CEP350, SPTBN1, APLP2, CANX, MATR3, SF3B1, KDM6A, ANKRD17, ARF4, TAX1BP1, MYL6, ATL2, PUM2,
TIAL1, SOS1, NEK7, HNRNPU, HYCC1, USP3, SLC44A1, ARID4B, UBE2D3, HILPDA, ZFAND3, CLINT1, SMURF1, TBC1D8, LUC7L2, RAD21, CAB39, ZC3H15, SLAIN2, SECISBP2L, CHD1, KDM3A, CDC27, FBXW11, PTPN1

Decreased expression (100):
- NRG1 (neuregulin 1)
- FN1 (fibronectin 1)
- HMGA2 (high mobility group AT-hook 2)
- NDRG1 (N-myc downstream regulated 1)
- ASPH (aspartate beta-hydroxylase)
- ITGA1 (integrin subunit alpha 1)
- GAPDH (glyceraldehyde-3-phosphate dehydrogenase)
- GBE1 (1,4-alpha-glucan branching enzyme 1)
- ITGA2 (integrin subunit alpha 2)
- DCBLD2 (discoidin, CUB and LCCL domain containing 2)
- SYT1 (synaptotagmin 1)
- PHLDA1 (pleckstrin homology like domain family A member 1)
- TRIO (trio Rho guanine nucleotide exchange factor)
- LMNA (lamin A/C)
- KCNMA1 (potassium calcium-activated channel subfamily M alpha 1)
- STC2 (stanniocalcin 2)
- PDE4D (phosphodiesterase 4D)
- MRPS6 (mitochondrial ribosomal protein S6)
- IFI27 (interferon alpha inducible protein 27)
- SQSTM1 (sequestosome 1)
- ZSWIM6 (zinc finger SWIM-type containing 6)
- LIMCH1 (LIM and calponin homology domains 1)
- HLA-B (major histocompatibility complex, class I, B)
- MAP1B (microtubule associated protein 1B)
- GRB10 (growth factor receptor bound protein 10)
- GLIS3 (GLIS family zinc finger 3)
- MAML2 (mastermind like transcriptional coactivator 2)
- FOSB (FosB proto-oncogene, AP-1 transcription factor subunit)
- LRMDA (leucine rich melanocyte differentiation associated)
- TMSB10 (thymosin beta 10)
- RAI14 (retinoic acid induced 14)
- ACTG1 (actin gamma 1)
- SOX4 (SRY-box transcription factor 4)
- FTL (ferritin light chain)
- POTEF (POTE ankyrin domain family member F)
- ZBTB20 (zinc finger and BTB domain containing 20)
- FNDC3B (fibronectin type III domain containing 3B)
- HSP90AA1 (heat shock protein 90 alpha family class A member 1)
- RPL35A (ribosomal protein L35a)
- SOX5 (SRY-box transcription factor 5)
- ZC3HAV1 (zinc finger CCCH-type containing, antiviral 1)
- HMGA1 (high mobility group AT-hook 1)
- NAMPT (nicotinamide phosphoribosyltransferase)
- DNAH5 (dynein axonemal heavy chain 5)
- SLC5A3 (solute carrier family 5 member 3)
- LOXL2 (lysyl oxidase like 2)
- NFKBIZ (NFKB inhibitor zeta)
- S100A6 (S100 calcium binding protein A6)
- TAS2R14 (taste 2 receptor member 14)
- NAV2 (neuron navigator 2)
- LOC102724023 (glutamine amidotransferase class 1 domain containing 3B)
- EFNA5 (ephrin A5)
- PLEKHA5 (pleckstrin homology domain containing A5)
- P4HB (prolyl 4-hydroxylase subunit beta)
- PKM (pyruvate kinase M1/2)
- IMMP2L (inner mitochondrial membrane peptidase subunit 2)
- EGR1 (early growth response 1)
- P4HA1 (prolyl 4-hydroxylase subunit alpha 1)
- RNF213 (ring finger protein 213)
- S100A10 (S100 calcium binding protein A10)
- APBB2 (amyloid beta precursor protein binding family B member 2)
- GPC6 (glypican 6)
- EMP1 (epithelial membrane protein 1)
- IFI44L (interferon induced protein 44 like)
- DDX60 (DExD/H-box helicase 60)
- ZFP36L1 (ZFP36 like 1 zinc finger CCCH-type)
- PLCB1 (phospholipase C beta 1)
- SLC35F3 (solute carrier family 35 member F3)
- SVIL (supervillin)
- PTK2 (protein tyrosine kinase 2)
- ASPM (assembly factor for spindle microtubules)
- MCL1 (MCL1 apoptosis regulator, BCL2 family member)
- IFI6 (interferon alpha inducible protein 6)
- ATXN1 (ataxin 1)
- EXOC4 (exocyst complex component 4)
- TPT1 (tumor protein, translationally-controlled 1)
- DUSP6 (dual specificity phosphatase 6)
- ATP2B1 (ATPase plasma membrane Ca2+ transporting 1)
- TGFA (transforming growth factor alpha)
- PLIN2 (perilipin 2)
- IER3 (immediate early response 3)
- EZR (ezrin)
- NFATC2 (nuclear factor of activated T cells 2)
- RPL38 (ribosomal protein L38)
- VEGFA (vascular endothelial growth factor A)
- RAD51B (RAD51 paralog B)
- HSP90B1 (heat shock protein 90 beta family member 1)
- ZMYND8 (zinc finger MYND-type containing 8)
- CD55 (CD55 molecule (Cromer blood group))
- KCNQ5 (potassium voltage-gated channel subfamily Q member 5)
- ETV1 (ETS variant transcription factor 1)
- SFRP1 (secreted frizzled related protein 1)
- FOS (Fos proto-oncogene, AP-1 transcription factor subunit)
- TENM4 (teneurin transmembrane protein 4)
- IGFBP3 (insulin like growth factor binding protein 3)
- TMEM156 (transmembrane protein 156)
- DDX17 (DEAD-box helicase 17)
- AGPAT4 (1-acylglycerol-3-phosphate O-acyltransferase 4)
- AGAP1 (ArfGAP with GTPase domain, ankyrin repeat and PH domain 1)
- RABGAP1L (RAB GTPase activating protein 1 like)
